Fhl2 KO mouse GSE56860 sample 2902
Mus musculus, Enrichr library Gene Perturbations from GEO

Study: GSE56860
Set type: genes differentially expressed after knockdown, knockout, mutation or overexpression of the named gene
Resource: http://www.ncbi.nlm.nih.gov/geo/

Up-regulated or higher (261):
H2ac22 Sdc1 Foxa1 Cdc20 Rxfp3 Sema3c Mthfd2 Ugt1a6a Upk1b Fdps Cxcl15 Mboat1 Atp1b1 Fcho1 Ddit4 Col1a1 Dmrta2 Mmp17 Cdca8 Troap Fzd2 Ppp1r9a Adamts2 Atp6v0e2 Pclaf
Hras Avpr1a Sgo2a Ndnf Tcf19 Gal3st2 Ca12 Cyp51 Pik3cb Sh3glb2 Ssx2ip Eln Kif2c Ugt1a10 Rerg Arhgap18 Aacs Efs Glipr1 Smpd3 Tfcp2l1 Cbr2 Cltb Sema3f Dcn
Chac1 E230020D15Rik Arhgap44 Frmd4b Rflna Tesc P4ha1 Osbpl3 Acox2 Lbh Pif1 Prss12 Narf Akr1c14 Podxl Diras2 Col1a2 Ffar4 Adam23 Bnc1 Spc25 Nme7 F11r Fbln2 Dennd3
Tubb4a Acer3 Clip4 Fam107b Pik3r3 D030029J20Rik Cdkn3 Fblim1 Fignl1 Cyb5b Angpt2 Prr15 Mad2l1 Il33 Osr1 Tnfaip3 Moxd1 Hspb2 Ralb Pkhd1l1 Tuft1 Actg2 Psat1 Tnfrsf12a Stbd1
H2ac11 Medag Gbx2 H2ac12 Ms4a10 Bik Rhpn2 Pak4 Kif20b Myo1b Igfbp2 Gas2l3 Serpinb8 Krt19 Ano1 Kif23 Ncaph Vegfa Lama5 Prc1 Cfl1 Scd2 Mark1 Mmgt1 Fbxw15
Csrnp1 Cdhr1 F2rl1 Vnn3 2200002D01Rik Stard4 Galnt16 Tmem51 Cdca2 Plk2 Igf1 Upk3b Chst15 Sh3tc1 Tgm2 Serpinb9b Ak4 Kntc1 Aph1b Birc5 Dusp8 BC100451 Fam25a Plaur Lockd
Aldh3a1 Memo1 Olfml2b Ccnd1 Efnb2 Map3k7cl Flrt1 Tnc Gjb3 Ckap2 Tm4sf1 Cdh13 Tubb6 Adrb2 Insig1 Epop St3gal4 Msmo1 Podn Nherf1 Scin 5730409K12Rik Gdf15 St3gal5 Clmb
Tnfrsf21 Kpna3 6720477C19Rik Fam110c Klrg2 Cib3 Akap5 Zbtb7c Trp53bp2 Kif22 Nsdhl Mvd Tmem117 Pbp2 Isg20 Atp2b1 Pald1 Aldh1a2 Cdca3 Tmem45a Esco2 Itga3 Chst1 Akr1c18 H2ac15
Ifi47 Cxadr Chrd Retreg1 Cd55 Stc2 Tubb4b Hopx 9930105H17Rik Plk1 Eno1b Ugt1a6b Fam107a Itih2 Aurka Srebf2 Ntrk3 Anxa8 Aldh1a7 Cd82 Cdh1 Tomm70a Arl4c Pi16 Irgm1
Trim16 Msln Ccnb1 Col3a1 Ccdc92 Slurp1 Kif21a Cyb561 Ppl Aif1l H2ac7 Mcm5 Mcam Nrm Idi1 Bhlhe40 Mns1 Slc25a10 Myzap Tspan8 Cxcl17 Gng13 Aurkb Gpc6 Flrt2
Dgkd Gjb4 Pbk Ankrd37 Gdpd1 Dnajb13 Apcdd1 Tgfb2 Gata6 AI118078 Alcam

Down-regulated or lower (339):
Icam2, Ly6c1, Snai2, Ror2, Hoxb6, Calml4, Hs3st3a1, Hip1, Hsph1, Mks1, Slc23a3, Tox, Fhit, Clmp, Plau, Serpina3n, Cnrip1, Tfap2b, Fhl2, Psmb9, Agtr1a, Def6, Penk, Igfbp5, Il3ra,
Tns3, Prxl2b, Chst8, C1s1, Dleu2, Rad9b, Bmx, Serpina3g, Sncg, Txnip, Rangrf, Stard8, Pth1r, Fndc10, Megf10, Hoxb5, Eva1b, Snx9, Crct1, Rbks, Plac9, Rspo3, Smpdl3a, Ephx2, Xlr4a,
Spp1, Lgals4, Nav1, Emcn, Pamr1, Xntrpc, H4c6, Esam, Nr1h3, Hoxb7, Hoxd4, Has2, Gstt1, Slc27a3, Tmie, Zmynd8, Fam221a, Isl1, Lrg1, Selp, Gpc3, Map7d3, Ecrg4, Gm9908, Inafm1,
Tspyl3, Dio3, Acad12, H4c1, Csgalnact1, Cpt1c, Gsta4, Xist, Edn1, Tril, Mgp, Igtp, C330013E15Rik, Clec11a, Chi3l1, Apoe, Islr, Gdf1, Cyp4v3, Pnp2, Cytl1, Smim20, Gal3st1, Lcn2, Gnb4,
Padi1, Copg2os2, BC051142, Adra2a, Tspan7, Fbxo2, Hoxa7, Gmds, BC028528, Lrrn4cl, 6430411K18Rik, Cyp26b1, 2610035D17Rik, H19, Mia, Rnf130, Slc35f3, Trim30a, Pde1a, Gdf10, Lpar4, Eeig2, Kcnb1, Aox3, Scg2,
Adcy2, Heph, Ugp2, Nicol1, Klhl6, Lum, 4930481A15Rik, Amy1, Rsph1, Rpe, Plpp3, Appl2, Cspg4, Acy3, 4833412C05Rik, Hoxd8, Irx3, Eif4e3, Dusp28, Egr3, Hoxc9, Sorl1, Fsd1, 1110006E14RIK, Gfpt2,
Ptx3, Slc68a2, Ass1, 2700033N17Rik, C1qtnf12, 1810044D09Rik, Pygo1, Larp6, Vegfb, Bcas1, Tlr2, Sec16b, Otx1, Srpx2, Gprasp2, Angptl7, Immp2l, Pygl, 1500011B03Rik, Cxcl1, Frzb, Snhg11, Tceal1, Olfml3, Slc25a45,
Ebf1, Gsn, Pdzrn4, Acot7, Icam1, Meox2, Cdkn1c, Abhd11os, Ccdc166, Sobp, Fbxo36, Galm, Qpct, Ppp1r3c, Capg, Stk32b, Gpnmb, Fzd1, Lyz2, Hic1, Lpl, Svep1, 1810062O18Rik, Tmem191, Xdh,
Gpc1, Ccl9, Prkab2, Eps8l2, Oaf, Rcan2, Pbld2, Mgst2, H4c17, Mmp11, Itga10, Hoxa5, Adss1, Hspa12b, Gata2, Gng8, Comp, Pstpip1, Ces1d, Egr2, Cbr3, Cygb, Esm1, Ccdc106, Igf2bp3,
C3, Dlk1, Mustn1, 1810015C11Rik, G0s2, Fgf7, Adh1, Smarca1, Cmss1, Col9a2, Slco2b1, Egfl7, Tmprss7, 5330423I11Rik, Armh4, Ctsk, Crlf1, Bglap3, Vgll3, Cbx7, Avil, Bmp4, Inmt, Lrrc51, Sugct,
Adam32, Rgs17, Fgd6, Lgals3bp, Lgals3, Dnaaf3, Itga2, 3830612M24, Shfl, Plin4, Notch1, Il27ra, Ehd3, Ptprb, Tmem204, 1700048O20Rik, Rab15, Tafa5, Cbr1, Irak3, Renbp, Casp1, Ca11, Tiam2, H2-M3,
Cct6b, Cotl1, Dpysl4, Etv5, Pdk4, Ebf2, Irgm2, Unc45b, Zfp521, Rasa3, Nox4, Adam5, Igsf3, Tha1, Cfap96, Arhgap20, Srpx, Msx1, Acer2, Rian, Kirrel3, Metrnl, Cd59a, Foxp2, Cryl1,
Prrt4, H4c9, Vill, Nfatc4, Acaa1b, Mest, 9130024F11Rik, Col2a1, Hoxc6, Cdo1, Enpp2, H4c18, Hsd11b1, Lmo7, Ramp2, Igfbp6, Angptl1, H4c11, Gadd45a, Lmo2, Adm, Col28a1, Psmb8, D130007C19Rik, Olfm1,
Rapgef3, Arhgap45, Snhg12, 1500009L16Rik, Clec3b, Gcnt1, Bglap2, Cetn4, 1110059G02Rik, Lrp11, Hdac11, Acta1, Cdnf, H2ac19
